# Triple-Negative Small-Molecules Extra Terminal GSE95375 1

Organism: Homo sapiens
Source: Enrichr library RNAseq Automatic GEO Signatures Human
Set type: genes differentially expressed between conditions of a GEO RNA-seq study

Up-regulated or higher (250):
AACS, AC012314.1, AC012314.2, AC012314.3, AC012314.4, AC012314.5, AC012314.6, AC092798.2, AC108448.2, ACTA1, ADAMTSL4, ADGRF2P, AKR7A2, AL109923.1, ALG3, ALMS1P1, ANKRD65, ANXA2, AP000769.1, APOA1, ARC, ATP1B3, AURKAIP1, BEST1, BEST4,
BTBD2, BZW1P1, C12orf57, CADPS, CD151, CD226, CD79A, CD81, CDC45, CDH24, CHMP2A, CHRNA10, CNTN2, COLEC11, COLGALT1, COX6A1, COX7C, COX8A, CRB2, CRTC1, CTC-559E9.9, CTRB2, CYCS, DDX43, DHPS,
DIPK1B, DISP3, DNPH1, DRC5, DRP2, DUT, EEF1A1, EEF1A1P28, EEF2, EGR1, EGR2, EGR3, FCGR1A, FCGR1BP, FERMT3, FGF18, FKBP2, FKBP6, FKBP8, FOS, GANAB, GARIN4, GCM1, GDPD2, GHSR,
GLA, GNB2, GNG7, GNRH2, GOLGA8UP, GPI, GPX4, GRHPR, GRIK1, GSS, GSTK1, GUCY2C, H1-6, H4C9, HAL, HCAR3, HCLS1, HDLBP, HGFAC, HNRNPCP4, HSPBP1, IDS, IL12RB2, INPP5D, IQCN,
ITGB1BP2, JUNB, KATNB1, KCNB1, KIAA0319L, KLHL35, KRTCAP2, L3MBTL1, LAG3, LARP1P1, LASP1NB, LGALS3BP, LMF2, LMTK1, LONP1, LRGUK, LSMEM1, MATN4, MGAM, MICU1, MIF, MOBP, MPG, MROH2A, MROH6,
MRPL23, MRPL28, MSANTD1, MSH4, MTRNR2L1, MTRNR2L10, MTRNR2L3, MTRNR2L6, MVB12A, MYO1A, MYO9B, MZT2B, NACA, NDUFA11, NDUFS2, NENF, NHP2, NOS2P3, NR2E3, NSUN5P1, NT5DC4, NUP210L, OR2W6P, PABPC1, PABPC1L,
PEAK3, PEMT, PHF24, PKMP3, PLD3, PPDPF, PRDX3P2, PRELID1, PRKACA, PSAP, PSMB3, PSMB4, PSMB6, PTCH2, PYGM, QARS, R3HDM2, RAB26, RAB44, RABAC1, RAD23A, RAPSN, RIMBP3C, ROPN1B, RP1-34B20.4,
RP11-219A15.1, RP11-353N4.5, RP11-428P16.2, RP11-446E9.1, RP11-460G11.2, RP11-474D14.2, RP11-561B11.1, RP11-681L4.2, RP11-763B22.3, RP11-779O18.2, RP11-977G19.10, RP4-791K14.2, RP5-1052I5.2, RPL17, RPL18A, RPL22, RPL3, RPL37, RPL4, RPL41, RPL7P19, RPLP1, RPS15A, RPS17, RPS27,
RPS7, RUSF1, S100A10, SCNN1D, SELENON, SERPINE3, SFI1, SGK2, SLC23A1, SLC25A39, SNORC, SPATA31G1, SPATA32, SPG21, SPPL2B, STUB1, TAF6, TAGLN, TBC1D10C, TBR1, TFDP1, TFEC, THEMIS, TMEM107, TMEM14A,
TMEM14C, TMEM151B, TMEM161A, TMEM175, TMEM179B, TMEM205, TMEM219, TNFRSF13C, TP53AIP1, TRIM73, TRNAU1AP, TSR3, TUBGCP2, U91328.2, UBA52, UBE2F-SCLY, UBXN6, UQCRC1, UROS, VPS52, WDR83OS, YBX1P10, ZAR1, ZBP1, ZDHHC12

Down-regulated or lower (250):
ABHD17B, AC011290.5, AC092881.1, ADNP2, ANKRD49, ARL4A, ARL4D, ARMC7, ARRDC2, ARRDC3, ASB7, ASTE1, ATP5MF-PTCD1, BAG5, BAHD1, BBS12, BORCS6, BTG1, C1orf74, C6orf47, C8orf58, CBLL1, CCDC142, CCDC174, CCDC51,
CCNF, CCNJ, CCNT1, CDR2, CHAC1, CHRNG, CIPC, CLK1, CLP1, CMTR2, CNEP1R1, COIL, CRKL, CTTNBP2NL, DBR1, DDX20, DDX28, DIPK2A, DNAJB9, EBLN2, EIF1AD, EIF2AK3, ELF2, ELL, EPC1,
ETV3, EXOC8, FANCM, FASTKD5, FBXO34, FEM1A, FEM1B, FEM1C, FKBPL, GCC1, GPANK1, GPATCH3, GTF2E1, HAUS8, HIC2, HILPDA, HJURP, IER5, IER5L, ING2, IPPK, IRF1, IRF2BP2, IRF2BPL, JRKL,
KANSL2, KBTBD2, KBTBD7, KCTD7, KLF3, KLF4, KLF6, KTI12, LCMT2, LRIF1, LRIG2, LRIG3, LRRC8E, LYSMD3, MAD2L1BP, MAP10, MAT2A, MCL1, MED18, MEPCE, METTL18, MIEF2, MIER3, MPHOSPH10, MSL1,
MSL2, MYNN, NABP1, NAIF1, NANP, NFKBID, NGDN, NUAK2, OTUD7B, PALB2, PARD6B, PARS2, PDP2, PDRG1, PHF12, PHF13, PHF23, PLEKHF2, PLK2, PPM1D, PPP1R15B, PPP1R3B, PPP1R3D, PRDX3P1, PRMT2IP,
PTGER4, PUS3, RBM15, RBM7, RDH14, RESF1, REV1, RIOX1, RND3, RNF103, RNF168, RNF169, RNF216P1, RPP38, RPUSD2, RSBN1, RTL6, RUNDC1, SEMA4C, SERTAD3, SGK1, SIAH2, SMAD7, SNIP1, SNRK,
SOCS5, SOCS6, SPATA2, SPRY1, SPSB1, SPTY2D1, TADA1, TFIP11, TICAM1, TICRR, TIGD3, TIGD5, TMEM186, TOPORS, TRIM11, TRIM13, TRIM32, TRIM35, TRMT10C, TSKU, TSLIG2, UFSP1, URGCP, USPL1, WDR20,
WDR53, WDR5B, WDR89, WEE1, YTHDF2, ZBED5, ZBTB24, ZBTB26, ZBTB3, ZBTB39, ZBTB48, ZBTB49, ZBTB5, ZBTB6, ZBTB9, ZCCHC3, ZFAND5, ZFP36L2, ZFP37, ZFTA, ZKSCAN4, ZNF112, ZNF12, ZNF134, ZNF14,
ZNF184, ZNF2, ZNF212, ZNF217, ZNF222, ZNF230, ZNF263, ZNF264, ZNF267, ZNF281, ZNF282, ZNF304, ZNF317, ZNF319, ZNF367, ZNF398, ZNF416, ZNF48, ZNF501, ZNF543, ZNF548, ZNF549, ZNF57, ZNF614, ZNF615,
ZNF622, ZNF627, ZNF628, ZNF629, ZNF646, ZNF668, ZNF689, ZNF691, ZNF746, ZNF764, ZNF768, ZNF772, ZNF786, ZNF791, ZNF799, ZNF800, ZNF823, ZNF830, ZNF844, ZSCAN12, ZSCAN21, ZSCAN25, ZSCAN26, ZSCAN32, ZXDA

Study: GSE95375
